CPC013 PC3 6H-BRD-K66254772-10.0
Homo sapiens, Enrichr library LINCS L1000 Chem Pert

Set type: genes differentially expressed after treatment with a drug or compound
Resource: https://clue.io/

Up-regulated or higher (75):
AMZ2, SLC35A1, HFE, PRC1, WASHC3, PAGR1, RNF34, TGM3, NR3C1, IFNGR1, TNFAIP8, ZNF586, CASP1, AMT, DTL, NPM3, KDM4C, DICER1, XK, ALDH3A2, ITGA2, AKAP8L, KRT6A, FOXC2, PTMA,
NRG1, CMAS, HMOX1, HNF4G, CALCRL, KIAA0319, LAMB4, DAP, ADH5, TCF3, TMEM97, APOOL, REG1CP, DNAJC9, BTD, ERLIN1, BRD3OS, HSPA1L, HSPG2, CCL25, DDX28, PPP1R14B, CDHR1, ITGB4, LAP3,
DYNC1LI2, PTK2B, ASRGL1, RPA1, IGHM, IDUA, AKAP9, PHGDH, FLJ42627, RGS9, APOE, HSP90B1, PKLR, BSPRY, EED, INVS, SMC1A, AVEN, RFC5, AP2S1, RITA1, AURKA, ADCK2, CCDC25, CALM3

Down-regulated or lower (53):
CCL5, ESRRG, CDKN2D, FOXG1, CARMIL1, ARID5B, CD4, BHLHE40, LPGAT1, DUSP3, AFM, CCDC40, SPAG7, EYA2, CLDN7, EHMT1, ALG12, PPIA, AP1M2, GGA2, PPFIBP2, MTERF3, PHKB, CCDC33, CHIC2,
ACSBG1, HNRNPH3, HNRNPH2, ALDOA, NUS1P3, DCAF6, BNIP3L, DDX3X, COPB2, AURKA, FAM50A, APOBR, AMACR, MAPKAPK2, DIPK2B, CCN2, RECK, BBS4, EPB41L2, ANK2, HSD17B12, DMPK, ASF1B, LINC01565, CLEC1B,
BAIAP2, RUVBL1, BRF2
